Organism: Homo sapiens
Source: Enrichr library Kinase Perturbations from GEO
Set type: genes differentially expressed after knockdown, knockout, mutation or overexpression of the named gene
Resource: http://www.ncbi.nlm.nih.gov/geo/

Up-regulated or higher (300):
AHCYL2, MEMO1, ARL8B, OIP5-AS1, MUTYH, MTFMT, EMC6, DHFR, MTRES1, REEP4, PRR13, SIRAL1, NCOA3, SAR1A, DDX20, FCHO2, RPL10A, NEK6, KCTD11, ENDOG, MPP1, WDR37, PORCN, SNRPF, DHX35,
RPS9, ALPL, SLC25A46, DNTTIP1, CREG1, PCDHB14, PPP1R17, WDR74, IGHMBP2, PEX10, ZFAND1, IFITM2, SCAF11, DCTD, ZFAND2A, MRPL27, ATP5F1C, KBTBD7, DNAJB12, PSMD4, LHFPL2, OSBPL2, CHTF18, UBE2D2, GPR135,
ELK4, UROS, LOC100287015, LOC100507577, TNPO1, MRPL13, TM4SF19, ASNSD1, SH3GLB1, NFATC1, MRPL51, RMDN3, PAFAH2, GPR55, RAP2B, GGCT, MORC2, TAMALIN, ATP1A1, USP36, LMNA, FARP2, RAB3B, LOC401052, VANGL2,
ERBB2, C14orf119, SLC35A3, TMEM126A, PANK1, LZIC, RMND1, UBE3A, ZDHHC7, FITM2, GATD3, TSFM, FAM204A, AAR2, RPS11, SLC41A3, CHST14, CENPP, NFX1, DYRK1A, PPP2R5C, ATOX1, UCK1, GRAMD2A, MGME1,
EIF3D, SOCS5, DDX1, BPNT2, PYM1, IVD, RBMS1, S100A16, SERPINB7, KIAA1328, BNIP1, UNC50, EPB41L2, KSR1, RPL41, CALM2, RFK, MPZL1, LARGE1, HAO2, ZNF586, ZNF395, COX16, DUSP11, LRRC59,
MED7, TMED1, TAGLN3, HTATIP2, DUSP15, ESAM, HIPK2, RPP14, C9orf40, ELP4, CNOT8, MAU2, CABS1, SEC62, CHTOP, SLU7, DAP3, UBE2D4, CLN5, NKG7, RPUSD1, TOMM7, ZMAT2, UTP11, MRPL45,
ZNF7, FSCB, FDX1, SYNDIG1L, EIF3H, CHRNB2, WAS, HBA1, TNRC6B, GNPDA2, FHIP2A, CD248, FAM174B, DDX31, MRM3, EOLA2, ZNF213-AS1, STK11IP, NACC1, SNAPC2, LY6G5B, DPP3, ITGB1BP1, PON2, MR1,
CASD1, MIOX, MOSPD1, HEBP1, NUP62, TMEM50B, C6orf47, PIGO, INTS12, NFKBIB, DUSP12, RPL7, EXOSC1, ATRAID, FN1, RPS15A, ZNF622, ARPIN, CCNB1, TRAF3IP2, VPS4B, XPC, ILKAP, SERAC1, RNF113A,
LSG1, JAGN1, IKBKG, DRAM1, POP1, MARCHF6, FKBP15, TMEM132A, FARSB, MRPL37, SLC10A7, SPCS3, MRPL23, LOC153684, HCG18, MTA1, ADK, CNOT6, ANXA2, SH3BGRL, ZNF668, PCBP1, SPEF2, MAGT1, SPAG7,
ACSS2, SLK, LCMT2, ELOB, CASS4, CISD2, NCOA1, EXOSC9, VPS16, TEFM, SDCCAG8, SEC22A, FKBP1A, NUP42, ESS2, TLK1, ZNF582, ZNF692, RHOH, RAMAC, ARIH2, MPHOSPH9, AGAP1, TP53, PLAG1,
APMAP, TSC1, UFL1, DHRS7, GDF1, APBA2, IRAK4, NCBP2AS2, EIF2B5, CALY, THAP4, MAN2B2, PYURF, DBI, AURKB, SRSF3, NAP1L4, DCUN1D5, TMEM161B, CBFA2T2, CNOT7, APOC4, RBM45, SCAP, SH3D19,
ECHDC1, SDC1, SLC5A4, GAN, ATP2A1, LINC00673, SULT1C2, RNF181, AIMP2, ECE2, IFT172, TSSK1A, FAM50B, TERF2IP, DNAJC3, FBXW4, DMAC2, SNU13, WDR26, CCDC90B, CHID1, SLC4A1AP, ARAP2, HHLA2, TTC4

Down-regulated or lower (300):
GOLGA4, TMEM181, BTBD10, KDELR3, IDH3G, RABGAP1, ACVR2A, SSBP4, DLGAP4, MIA2, ARPC1A, ELOVL6, POLR2F, GSTA4, KYAT1, PEX5, GON7, SDC4, RSRC1, STAT5A, SDHAF3, CNPY4, RDH11, PSPC1, SPATS2,
RAB8A, LRP5L, SHROOM3, SLC25A38, MTDH, ADIPOR2, RWDD1, POGK, FKBP4, ANKH, ELF3, EPB41L4A, PSMA1, RPS13, PSMA7, EMSY, NUP54, MRPS28, EIF4E2, DHX38, CHPT1, NDST1, PDF, TAF9, LIMK2,
BCL6, SAMM50, SDHAF2, ANKHD1, ATF6, PIGB, HDLBP, KLHL42, PLP2, VPS35L, PSMA4, BCS1L, EED, MTHFR, ZNF548, KRTCAP2, SMARCAD1, SEC14L1, DAG1, NDUFA10, NR4A2, ADAM9, USP9Y, SNX24, USP48,
RPL32, GLOD4, SNX7, PACS2, SELENOW, CSNK1A1, GAB1, PIEZO2, TEP1, TTL, HSFX1, AP2S1, DBP, TSPAN17, LDHB, NDUFAF3, DYM, EIF3G, MPST, UBAP2L, NUFIP2, RAB18, FLVCR1, SH2B1, FTH1,
SMIM13, CSTB, HTRA1, STX2, PRR15L, MGST1, CPNE2, ITSN2, ACOT7, FUS, OPA3, GPI, LMO4, TBC1D9B, FGD6, ME3, ATMIN, H4C14, FOXN3, TM9SF4, INTS6, TAPT1, DUSP10, UBQLN2, PIGH,
SYT2, RHEB, ZFTRAF1, PPIH, ST6GALNAC6, SCARF2, TMEM11, FASTK, CD58, ENAH, TADA2A, PPP2R2D, MINDY3, MYOM3, RLBP1, RER1, PLD2, JKAMP, SNRNP25, YJU2B, MAGED2, SFTPB, ARHGEF19, E2F6, THSD4,
RPS12, ATG3, HACD2, CNST, TIMM8B, SDF2, EMP2, RPS4Y1, RNASEH1, ST13, SLC35B3, STXBP1, NAA16, FOXQ1, LIN7A, MBD2, BFAR, GPR107, TONSL, FERRY3, DHX34, UPF3A, SLC25A5, GLIPR1, ELOVL5,
ZBTB47, BKGD, THUMPD3-AS1, OR7C2, KDELR1, RNF7, ACSS1, FFAR1, ANAPC2, RAP1A, OXR1, PPP1R3D, RPS24, PSMD12, UBE2O, KATNAL1, ALG13, SPIN1, MRPL40, USP4, NAT9, NREP, CCDC88C, ARMC10, ACTR3B,
NTAN1, ARHGAP10, UNG, ATP5MC3, RAD54L, LNX1, CASK, MACROD1, ARHGEF10, PARP1, CTNNAL1, COPS7A, SRP72, MRPL52, MAPKAPK5, EXOC1, DBNDD2, FASTKD4, EPC2, PNLIPRP1, SPIRE1, LOC155060, RNASE3, PRPF38B, SAMSN1,
ANO10, HEXA, ABCF3, PRMT8, CZIB, PARVA, ECE1, BCAS2, DENND1A, TRAPPC6B, TGS1, UBE2K, EMC3, CKM, SMG5, GDF9, LGALS3, ARPC5L, B4GALT7, C22orf31, RAB13, METAP1D, C1orf216, POLE2, GLA,
ABCG1, MBTPS2, CLASP2, GNG12, ZCCHC3, ALKBH3, TMCO6, PGS1, GARRE1, NDUFC1, GOLM2, DYNLT1, PCBD1, SETMAR, PTP4A2, PSMC5, CACYBP, DDIT3, DCAF10, ECI1, DDX55, EIF2A, POLR2J3, PCCA, ATP7B,
IGFBP7, SIGLEC1, RAB11B, KATNBL1, RPS6KC1, CFL2, HADHB, ABCB6, NFS1, ARL5B, DIABLO, RRP15, RPS16, COMMD3, FAM8A1, NFU1, EP400, FEZ2, OSGEPL1, HMOX2, CRYZL1, UQCRFS1, ENTPD6, OLFM1, ENTR1

Gene set: ATM_knockdown_113_GSE27869
Study: GSE27869
